CPC005 PC3 24H-digitoxigenin-10.0
Homo sapiens, Enrichr library LINCS L1000 Chem Pert

Set type: genes differentially expressed after treatment with a drug or compound
Resource: https://clue.io/

Up-regulated or higher (176):
PSMA2, MELK, EPB41L3, TBXA2R, ARHGEF6, EMC7, GLO1, ARHGAP28, C11orf71, ATP5F1C, NPR2, UBE2C, MTMR7, ATP5F1D, CYLD, ARID5B, TPI1, ERG, EVL, NOTCH1, CETN1, HOMER2, NABP1, GZMA, PPIL2,
HCK, ARIH1, PKP3, COL1A1, BBX, TAF1D, EDA, PHKB, CYP4A11, CASP10, CALD1, DMTF1, CLDN7, REG1CP, TSKU, CEP76, ATXN10, EHD1, ARHGAP35, TCP10L3, DOCK9, PAGR1, NR2F6, RAD50, AMDHD2,
CACNG5, ARHGAP33, ITGA2B, GK2, ODAD2, NARS2, NHLRC2, NOX5, CLTB, CD44, DMWD, CHD8, RAD51C, CCDC59, CREB1, ELAVL1, UBQLN2, POLR1C, RARB, H4C4, TPGS2, VWA7, PNLIPRP2, POLE2, APOOL,
AK2, BCL6, JPT2, CCND2, APOA1, G3BP1, CSTF2T, IGHM, HSPH1, EDEM3, TAF1A, HNF4G, CEACAM21, KLK8, CCNC, DPM2, AGO2, HELLS, EPOR, CERS4, GULP1, APOO, COPZ2, H2AC11, TNK2,
ARC, DHTKD1, GTF2H2B, ATP1A1, HIPK3, RPL28, CFH, EGF, GRM5, GAPVD1, C6orf62, GRIN2A, IL13RA1, ADCYAP1, ERAP1, SPACA9, APOE, DTNA, ATP11A, CYP51A1, EN1, H2BC4, EID1, CDC42, CACNA1C,
PWP1, ABHD2, GOLGA1, PMPCA, COL6A1, AP2S1, DTL, FOXC2, PRCP, CPEB3, ESR1, SYK, ATP2B1, RAP1GAP, EIF3J, CCDC81, CAPN10, POU5F1P4, BICD1, GPR107, DSG2, ST3GAL6, CHI3L1, DRD2, OGG1,
CORO1A, AIMP2, ZBTB3, CCND3, GYPA, AQP1, HNF4A, HEMK1, BCR, RSRP1, ARL4C, CNPY2, METTL16, FZD3, SPEN, UCP3, RNGTT, HAVCR1, SGF29, ITGB3, RASGRF1, GPAA1, CHMP1B, NOS3, HSF1,
FBXL12

Down-regulated or lower (131):
- KCNH1 (potassium voltage-gated channel subfamily H member 1)
- ENPP1 (ectonucleotide pyrophosphatase/phosphodiesterase 1)
- CCNK (cyclin K)
- NPRL2 (NPR2 like, GATOR1 complex subunit)
- ALPK3 (alpha kinase 3)
- RETREG2 (reticulophagy regulator family member 2)
- CLN3 (CLN3 lysosomal/endosomal transmembrane protein, battenin)
- CLEC1B (C-type lectin domain family 1 member B)
- FERMT2 (FERM domain containing kindlin 2)
- IGFBP6 (insulin like growth factor binding protein 6)
- CAPN3 (calpain 3)
- TDRD3 (tudor domain containing 3)
- PLXDC1 (plexin domain containing 1)
- CADM4 (cell adhesion molecule 4)
- GAS2 (growth arrest specific 2)
- ENTPD2 (ectonucleoside triphosphate diphosphohydrolase 2)
- NOC2L (NOC2 like nucleolar associated transcriptional repressor)
- TMCO1 (transmembrane and coiled-coil domains 1)
- DCAF6 (DDB1 and CUL4 associated factor 6)
- HDAC6 (histone deacetylase 6)
- CDH3 (cadherin 3)
- HBQ1 (hemoglobin subunit theta 1)
- PLEKHH3 (pleckstrin homology, MyTH4 and FERM domain containing H3)
- BHLHE40 (basic helix-loop-helix family member e40)
- APBB2 (amyloid beta precursor protein binding family B member 2)
- MVB12B (multivesicular body subunit 12B)
- CEBPB (CCAAT enhancer binding protein beta)
- PLSCR4 (phospholipid scramblase 4)
- RREB1 (ras responsive element binding protein 1)
- SSTR3 (somatostatin receptor 3)
- JMJD7 (jumonji domain containing 7)
- CAT (catalase)
- PLS1 (plastin 1)
- BNC2 (basonuclin zinc finger protein 2)
- H3C7 (H3 clustered histone 7)
- RUVBL1 (RuvB like AAA ATPase 1)
- FER (FER tyrosine kinase)
- CYP3A43 (cytochrome P450 family 3 subfamily A member 43)
- LIMK2 (LIM domain kinase 2)
- LYRM1 (LYR motif containing 1)
- AK2 (adenylate kinase 2)
- STAT5B (signal transducer and activator of transcription 5B)
- CD86 (CD86 molecule)
- ATXN7L1 (ataxin 7 like 1)
- REEP4 (receptor accessory protein 4)
- NOSIP (nitric oxide synthase interacting protein)
- EVA1B (eva-1 homolog B)
- PFKL (phosphofructokinase, liver type)
- SPINK2 (serine peptidase inhibitor Kazal type 2)
- TJAP1 (tight junction associated protein 1)
- ALMS1 (ALMS1 centrosome and basal body associated protein)
- CASKIN2 (CASK interacting protein 2)
- DYNLL1 (dynein light chain LC8-type 1)
- JADE2 (jade family PHD finger 2)
- ALX4 (ALX homeobox 4)
- ADAM28 (ADAM metallopeptidase domain 28)
- COPB2 (coat protein complex I subunit beta 2)
- SLC75A1 (solute carrier family 75 member 1)
- METTL4 (methyltransferase 4, N6-adenosine)
- ALDH9A1 (aldehyde dehydrogenase 9 family member A1)
- BNIP3L (BCL2 interacting protein 3 like)
- KDR (kinase insert domain receptor)
- ADAM20 (ADAM metallopeptidase domain 20)
- TAT (tyrosine aminotransferase)
- ARID3B (AT-rich interaction domain 3B)
- DALRD3 (DALR anticodon binding domain containing 3)
- CDC14B (cell division cycle 14B)
- CACNB2 (calcium voltage-gated channel auxiliary subunit beta 2)
- ERC2 (ELKS/RAB6-interacting/CAST family member 2)
- ARHGEF12 (Rho guanine nucleotide exchange factor 12)
- PHGDH (phosphoglycerate dehydrogenase)
- CD81 (CD81 molecule)
- EP300 (EP300 lysine acetyltransferase)
- CEP97 (centrosomal protein 97)
- ABCG1 (ATP binding cassette subfamily G member 1)
- CCN2 (cellular communication network factor 2)
- ANKRD12 (ankyrin repeat domain 12)
- AMACR (alpha-methylacyl-CoA racemase)
- ADAM23 (ADAM metallopeptidase domain 23)
- PPP1R14B (protein phosphatase 1 regulatory inhibitor subunit 14B)
- CCDC144A (coiled-coil domain containing 144A)
- TMEM109 (transmembrane protein 109)
- TRIM2 (tripartite motif containing 2)
- CENPC (centromere protein C)
- PLXNA1 (plexin A1)
- PLSCR2 (phospholipid scramblase 2)
- LOC100170939
- ALDOA (aldolase, fructose-bisphosphate A)
- DBI (diazepam binding inhibitor, acyl-CoA binding protein)
- DECR2 (2,4-dienoyl-CoA reductase 2)
- NPEPL1 (aminopeptidase like 1)
- KIF14 (kinesin family member 14)
- HAND2 (heart and neural crest derivatives expressed 2)
- SRC (SRC proto-oncogene, non-receptor tyrosine kinase)
- ARHGAP35 (Rho GTPase activating protein 35)
- IL6 (interleukin 6)
- RITA1 (RBPJ interacting and tubulin associated 1)
- ADCK2 (aarF domain containing kinase 2)
- GABRP (gamma-aminobutyric acid type A receptor subunit pi)
- KCND3 (potassium voltage-gated channel subfamily D member 3)
- PMS2P5 (PMS1 homolog 2, mismatch repair system component pseudogene 5)
- ABL1 (ABL proto-oncogene 1, non-receptor tyrosine kinase)
- CFAP45 (cilia and flagella associated protein 45)
- NQO2 (N-ribosyldihydronicotinamide:quinone dehydrogenase 2)
- ADO (2-aminoethanethiol dioxygenase)
- AMBN (ameloblastin)
- CANT1 (calcium activated nucleotidase 1)
- EIF2B1 (eukaryotic translation initiation factor 2B subunit alpha)
- B3GALT1 (beta-1,3-galactosyltransferase 1)
- CTSE (cathepsin E)
- FH (fumarate hydratase)
- EIF2B3 (eukaryotic translation initiation factor 2B subunit gamma)
- EIF3K (eukaryotic translation initiation factor 3 subunit K)
- RPAP1 (RNA polymerase II associated protein 1)
- CDK9 (cyclin dependent kinase 9)
- SOD2 (superoxide dismutase 2)
- ATP2B3 (ATPase plasma membrane Ca2+ transporting 3)
- COIL (coilin)
- SQLE (squalene epoxidase)
- CLDN11 (claudin 11)
- FZD9 (frizzled class receptor 9)
- DNAH3 (dynein axonemal heavy chain 3)
- SRPK3 (SRSF protein kinase 3)
- AKAP1 (A-kinase anchoring protein 1)
- CA4 (carbonic anhydrase 4)
- GPC1 (glypican 1)
- APRT (adenine phosphoribosyltransferase)
- CLN5 (CLN5 lysosomal BMP synthase)
- HK3 (hexokinase 3)
- ATP9A (ATPase phospholipid transporting 9A)
- CLEC2B (C-type lectin domain family 2 member B)
